Set: oxybutynin-3168
Species: Homo sapiens
Database: Harmonizome dataset CMAP Signatures of Differentially Expressed Genes for Small Molecules
Set type: small molecule perturbation
Association: gene-small molecule associations by differential expression of gene following small molecule perturbation
Measurement: gene expression by microarray

Increased expression (98):
BTRC, MITF, ALOXE3, MAFF, TFIP11, ARHGEF2, HAMP, PDPR, PSD3, OASL, KCNQ3, EDDM3B, MYCL, TECTA, IL12B, MMP3, LONP2, MORC1, CEP250, FCN2, GLIPR1, GPR4, PMS2P3, SHOX2, SP2,
NTM, DSPP, KCND3, FOSL2, MKRN3, SARDH, NNMT, NOS1AP, NR3C1, ZC3H13, CDC25C, NR1H4, CCL5, TNPO2, SPTBN1, FBXO24, ITGB7, ERG28, TCIM, SRRM2, MC2R, RGS20, KLHL22, H3C11, ZNF79,
CLEC4A, KIR2DL4, SYCE1L, KRT24, ARHGDIG, FBXO21, CCDC198, MUC2, FGF18, SFRP1, STK11, RFPL2, ZNF419, SPRR2B, MGAM, RAPGEF5, H2AC15, HLA-DQB2, PYGO1, FH, OPLAH, INHBE, UBE2I, CYP2U1, HLA-DPA1,
CLEC2D, ETV2, ALDH1A2, GPR17, LAIR1, PHF8, DCHS1, MAPK8IP3, LRRN3, TYMP, CBLIF, INKA2, CEACAM1, TAT, AEBP1, MYCNOS, ATF3, CYP17A1, LILRB3, FYB1, HERC5, CDH11, IL1R2

Decreased expression (100):
MTERF4, INF2, KLHL27, DLEU2, PRRG4, CTSK, MCOLN3, KDM5C, LINC03124, CDK3, NAP1L2, VEGFB, PLEKHO2, AFAP1, SRGN, ST3GAL5, HPS6, MPO, DNAL4, PTK6, CRABP1, PYCR3, NLK, ZNF446, ANP32A-IT1,
PHC1, EIF5A2, RAB11FIP5, PTPRCAP, ITGA10, LYZ, QSER1, SCGB2A2, MBTD1, HNRNPA3P1, PLCXD1, FBXO31, SH2B3, NXPH4, WWC2, KRT8P12, WNT10B, ACSF2, LDHB, GPX2, NDE1, ITPKB, PCDHB3, EMID1, BMP4,
NPIPB3, HOXA5, ZNF492, PRSS22, RNF31, LSM14B, SUZ12P1, CYP2R1, CAMKV, ADM, ITGA3, ZSCAN31, ABHD17B, NFKBIB, ABHD14A, HIRA, ZNF552, DOC2A, RNF121, ZNF573, MOCS3, LIN7B, CWC25, GUSBP3, CCDC25,
C5, TET3, PTPRE, SLC39A1, RCAN3, BPGM, NDST2, ADGRG2, CNGB3, BAP1, ACAD10, FOXN2, UNC119, TOPORS, LOC390998, PLA2G15, GFPT2, DSCAM, DSE, RNF2, FBXL2, GBP2, FAM186A, LOC257152, ZCWPW1
